Organism: Homo sapiens
Source: Enrichr library LINCS L1000 Chem Pert
Set type: genes differentially expressed after treatment with a drug or compound
Resource: https://clue.io/

Up-regulated or higher (17):
- USP14 (ubiquitin specific peptidase 14)
- CENPM (centromere protein M)
- KRT5 (keratin 5)
- PTK2B (protein tyrosine kinase 2 beta)
- LOXL1 (lysyl oxidase like 1)
- INVS (inversin)
- AKR1B1 (aldo-keto reductase family 1 member B)
- RNF34 (ring finger protein 34)
- IL17RC (interleukin 17 receptor C)
- CAPRIN1 (cell cycle associated protein 1)
- AASS (aminoadipate-semialdehyde synthase)
- SYNGR3 (synaptogyrin 3)
- EP300 (EP300 lysine acetyltransferase)
- BNC2 (basonuclin zinc finger protein 2)
- APBB2 (amyloid beta precursor protein binding family B member 2)
- CLN5 (CLN5 lysosomal BMP synthase)
- ALDOB (aldolase, fructose-bisphosphate B)

Down-regulated or lower (17):
- ATOSB (atos homolog B)
- CD164 (CD164 molecule)
- COPS8 (COP9 signalosome subunit 8)
- CPN2 (carboxypeptidase N subunit 2)
- DMWD (DM1 locus, WD repeat containing)
- DRAP1 (DR1 associated protein 1)
- DYRK1B (dual specificity tyrosine phosphorylation regulated kinase 1B)
- EPOR (erythropoietin receptor)
- EYA2 (EYA transcriptional coactivator and phosphatase 2)
- ITCH (itchy E3 ubiquitin protein ligase)
- PDE4DIP (phosphodiesterase 4D interacting protein)
- PIGF (phosphatidylinositol glycan anchor biosynthesis class F)
- PIK3R3 (phosphoinositide-3-kinase regulatory subunit 3)
- PPIA (peptidylprolyl isomerase A)
- SRCAP (Snf2 related CREBBP activator protein)
- TM4SF1 (transmembrane 4 L six family member 1)
- TPD52L2 (TPD52 like 2)

Gene list: CPC005 MCF7 6H-penicillic acid-10.0
